Organism: Homo sapiens
Source: Harmonizome dataset Tahoe Therapeutics Tahoe 100M Perturbation Atlas
Set type: drug perturbation
Association: gene-drug perturbation associations by differential expression of gene following drug perturbation
Measurement: gene expression by RNA-seq

Increased expression (100):
IGF2, AKAP12, LSAMP, NRG1, DST, GBE1, VMP1, FMN1, PLEKHA5, SPTBN1, PTPRD, NALF1, TRIO, MEIS2, PLAT, MSI2, MYH9, RBMS3, CADM2, HIF1A, RPS6KC1, PSD3, KLHL13, EXT1, THSD4,
ANTXR1, PRRC2C, TPST1, SMARCC1, GPC5, B2M, COL4A5, ST6GALNAC3, NREP, ZBTB20, DNAH14, TCF12, AGAP1, GULP1, LGR5, SPAG9, CD55, PRKCA, NPAS2, CPED1, RNF213, USP36, HNRNPU, ASAP1, AHR,
SMAD3, SOS1, IARS1, FRMD4A, RPTOR, IGFBP3, GAB2, ZCCHC7, TTC3, CLTC, SEPTIN9, UTY, B3GALT1, TENT5A, AKT3, RAD51B, MAPK10, LIMCH1, SYT1, RO60, SIK2, TTC17, SCN9A, EIF4G2, HNRNPDL,
HNRNPA2B1, FLNB, REV3L, LPP, USP34, LINGO2, ANGPT1, ARID5B, PTPRM, ADARB1, ESYT2, CEMIP, ATP13A3, BCAS3, SCG2, TRIM24, FNDC3B, PALM2AKAP2, NFE2L1, TMF1, PHF3, ITPRID2, AEBP2, ATRX, NBAS

Decreased expression (100):
- DDX1 (DEAD-box helicase 1)
- RBPJ (recombination signal binding protein for immunoglobulin kappa J region)
- GAPDH (glyceraldehyde-3-phosphate dehydrogenase)
- HELZ (helicase with zinc finger)
- NPEPPS (aminopeptidase puromycin sensitive)
- HSP90AA1 (heat shock protein 90 alpha family class A member 1)
- DTNA (dystrobrevin alpha)
- RPL35A (ribosomal protein L35a)
- PPM1D (protein phosphatase, Mg2+/Mn2+ dependent 1D)
- QKI (QKI, KH domain containing RNA binding)
- RPLP1 (ribosomal protein lateral stalk subunit P1)
- FAM13A (family with sequence similarity 13 member A)
- RPL23 (ribosomal protein L23)
- KDM5B (lysine demethylase 5B)
- ZNF292 (zinc finger protein 292)
- DYRK1A (dual specificity tyrosine phosphorylation regulated kinase 1A)
- RYBP (RING1 and YY1 binding protein)
- PFKFB4 (6-phosphofructo-2-kinase/fructose-2,6-biphosphatase 4)
- TLK2 (tousled like kinase 2)
- NAMPT (nicotinamide phosphoribosyltransferase)
- WAC (WW domain containing adaptor with coiled-coil)
- LOC112694756 (uncharaterized LOC112694756)
- RARA (retinoic acid receptor alpha)
- ERO1A (endoplasmic reticulum oxidoreductase 1 alpha)
- HSP90B1 (heat shock protein 90 beta family member 1)
- CXXC5 (CXXC finger protein 5)
- KDM3A (lysine demethylase 3A)
- WDR45B (WD repeat domain 45B)
- SSBP2 (single stranded DNA binding protein 2)
- FAM162A (family with sequence similarity 162 member A)
- FOXO3 (forkhead box O3)
- TMSB10 (thymosin beta 10)
- P4HA1 (prolyl 4-hydroxylase subunit alpha 1)
- EGR1 (early growth response 1)
- ZNF148 (zinc finger protein 148)
- LPIN1 (lipin 1)
- KMT2C (lysine methyltransferase 2C)
- FHIP1A (FHF complex subunit HOOK interacting protein 1A)
- FTH1 (ferritin heavy chain 1)
- WSB1 (WD repeat and SOCS box containing 1)
- NUP58 (nucleoporin 58)
- SEPTIN7 (septin 7)
- POTEF (POTE ankyrin domain family member F)
- MEF2A (myocyte enhancer factor 2A)
- ZFP36 (ZFP36 zinc finger CCCH-type)
- CCDC88A (coiled-coil and HOOK domain protein 88A)
- C1orf21 (chromosome 1 open reading frame 21)
- KMT2E (lysine methyltransferase 2E (inactive))
- KIAA1217 (KIAA1217)
- YBX1 (Y-box binding protein 1)
- RPS6 (ribosomal protein S6)
- SOX9 (SRY-box transcription factor 9)
- MIDEAS (mitotic deacetylase associated SANT domain protein)
- PDIA6 (protein disulfide isomerase family A member 6)
- RREB1 (ras responsive element binding protein 1)
- VIM (vimentin)
- PCBP2 (poly(rC) binding protein 2)
- FEM1C (fem-1 homolog C)
- DIAPH1 (diaphanous related formin 1)
- LGALS1 (galectin 1)
- GRB10 (growth factor receptor bound protein 10)
- RPS20 (ribosomal protein S20)
- PER1 (period circadian regulator 1)
- CNOT2 (CCR4-NOT transcription complex subunit 2)
- FBXO11 (F-box protein 11)
- RTN4 (reticulon 4)
- SLC2A3 (solute carrier family 2 member 3)
- WTAP (WT1 associated protein)
- ARID4B (AT-rich interaction domain 4B)
- ELF2 (E74 like ETS transcription factor 2)
- DHX9 (DExH-box helicase 9)
- EIF2AK3 (eukaryotic translation initiation factor 2 alpha kinase 3)
- IER3 (immediate early response 3)
- TLE4 (TLE family member 4, transcriptional corepressor)
- MSMO1 (methylsterol monooxygenase 1)
- TMOD3 (tropomodulin 3)
- NFE2L2 (NFE2 like bZIP transcription factor 2)
- BCKDHB (branched chain keto acid dehydrogenase E1 subunit beta)
- NFKB1 (nuclear factor kappa B subunit 1)
- ADAM9 (ADAM metallopeptidase domain 9)
- PHIP (PHIP subunit of CUL4-Ring ligase complex)
- RAPGEF6 (Rap guanine nucleotide exchange factor 6)
- EPS8 (EGFR pathway substrate 8, signaling adaptor)
- PUM2 (pumilio RNA binding family member 2)
- XPO1 (exportin 1)
- BNIP3 (BCL2 interacting protein 3)
- LMNA (lamin A/C)
- PFN1 (profilin 1)
- ZNF207 (zinc finger protein 207)
- SCAF11 (SR-related CTD associated factor 11)
- SPDYA (speedy/RINGO cell cycle regulator family member A)
- PEAK1 (pseudopodium enriched atypical kinase 1)
- PCDH10 (protocadherin 10)
- EIF2S2 (eukaryotic translation initiation factor 2 subunit beta)
- AFF4 (ALF transcription elongation factor 4)
- UBE2E2 (ubiquitin conjugating enzyme E2 E2)
- MAPK6 (mitogen-activated protein kinase 6)
- CLASP2 (cytoplasmic linker associated protein 2)
- PDPK1 (3-phosphoinositide dependent protein kinase 1)
- HDAC5 (histone deacetylase 5)

Gene set: Atazanavir (sulfate)_CHP-212
Atazanavir (sulfate) perturbation in CHP-212 cell line (Tahoe Therapeutics)
